Organism: Homo sapiens
Source: Harmonizome dataset CM4AI KOLF21J CRISPRi Gene Perturbation Atlas
Set type: gene perturbation
Association: gene-gene perturbation associations by differential expression of gene A following perturbation of gene B
Measurement: gene expression by RNA-seq

Increased expression (347):
TAF1C, C2CD2L, SLC8A3, PLXNB1, TEN1, PDE6B, FBXW12, TMOD1, ARHGEF15, PRXL2B, EPHA10, NOXRED1, AGBL2, TNNT2, IGSF23, IQUB, INPP4B, CD37, KAT2A, LRRN3, STAT5A, PCYOX1L, NDRG2, HNF4G, PATL2,
DOP1B, MTCH1, ZSCAN22, HROB, DOC2A, CCDC174, MMP21, PRKG1, LGALS1, PTCHD4, PLXNA4, MYL11, YY2, CXorf38, MINDY2, GFRA1, POPDC1, TMTC4, ACOT6, TM6SF2, KDM3B, CYP2A13, ELF4, DPF3, ENPP4,
CES3, CSRP1, SLC6A9, MEP1B, TAS2R4, CDH5, IGFL4, DYRK1B, ZNF18, ENPEP, LDOC1, PCDHB4, MITF, CCDC85A, KCNRG, SLC9C2, BRINP2, BRINP3, ANKRD10, GSG1, SLC2A14, DRP2, MGARP, FAM89A, MX1,
PRSS36, SMC1B, SPMIP6, FCRL5, DIRAS1, TOMM20L, PCDHGB3, NOD2, TINCR, PROB1, CCL2, SLC16A3, SLC16A8, ZNF717, DPYS, LIN37, SSTR2, PAPPA2, MID2, PPP2R5B, SLC67A1, ERBIN, RIPOR1, HTATSF1, PTH1R,
FAM13C, BGN, KY, EIF4B, ROPN1L, FKBP2, ZNF527, ZCRB1, AANAT, PUS10, PNLIPRP1, SEMA4A, MINDY1, CAVIN3, DNAAF19, TEX53, IL6ST-DT, REELD1, LOC124903233, LOC124902436, RHEX, H2AC7, DNAAF6, HJV, TRAPPC14,
EEF1AKMT3, PLAAT1, NAA80, H3C1, ARSL, HEY1, BCAN, STX19, PCBP2, CFAP43, RUNX3, NAA30, PLEKHA1, KCNAB3, STYK1, ZIC3, CXCL17, ULBP3, AGL, BBS7, CCR6, DEFB1, PTPRB, IL1RAPL1, PRR19,
OPCML, SH2D2A, FMO2, RSPH4A, DNAJC30, ZSCAN31, MIOX, TMEM265, XKRX, PARVG, LTF, FAM133A, MPPED1, MTMR11, TACR1, LENG9, PLEKHD1, LCMT2, CSPG5, DNAH10, TCEANC, LYG2, LYG1, MAMDC4, KCNS1,
ANKRD63, JAKMIP1, ZNF543, WFDC1, HPD, HPX, XAB2, APBB3, LIMCH1, APBB1IP, SLC13A5, RAB40A, F10, HSPB2, SMYD2, STAB1, STBD1, ACBD4, PCDHGB7, TFAP2E, CSF1R, FRZB, CCDC158, TFG, ALPK1,
SRRM1, RHPN1, ZNF2, MGRN1, CRHR1, EFHD1, USP9X, CLUL1, HLA-DMB, CPN1, CNRIP1, PCSK4, PCSK1, CCDC78, ADRA2A, TMEM255B, ZNF837, CCDC175, DMRTB1, TMEM200B, CPEB2, CPEB1, KCTD16, RAB27B, PPA2,
LIME1, ZCCHC18, P2RX4, RNF128, HERC6, ZNF276, GLB1L2, AMN, KLC3, TPTE2, FERMT3, CTSO, DAPL1, OR4D1, ZNF497, LSM8, IGF2R, SEC16A, STAP1, SLC10A6, OTOGL, ACAN, BSPRY, MSH4, AGBL1,
KCNH3, KCNH1, ARHGEF28, WHAMM, SAP25, ALDH8A1, GABRG1, GALE, EYA4, CCR10, RHOV, GRM1, TRMT10A, LTBR, PRSS21, AMACR, FAM161B, PADI1, EVPL, CD8B, TMEM187, TRAPPC2B, NUDT17, BMP4, ACOT12,
SLC7A7, POU3F4, NUTM2E, SHD, LOC730098, AZIN2, ANXA8L1, RNF222, IKZF1, ASGR2, LCP1, PUM2, TLCD2, CHRNB2, SNN, FAM50A, UBXN7, TMEM132B, DDOST, ABCA1, CHD8, PRPSAP2, C19orf33, MCUR1, PSMC2,
AMD1, HEATR3, LRRC4C, ZMYM5, GPSM2, FMN2, TYW1, SDK1, COL6A1, EFNB2, SMCHD1, PDAP1, TFDP2, NRF1, NAGPA, FGD3, RAI1, KCNH5, FAH, MAK, SHANK2, H4C2, ZNF17, TMEM234, PPAN,
GSTM3, VDR, JADE1, GALNS, IQSEC3, RCN3, TFCP2L1, CD200R1, GPR87, ADAMTS3, AZU1, PKP3, ZNF621, ZNF649, VPS33B, SRGAP2B, FAR1, DPP10, PPP4R1, PAK3, LEMD3, RAB11FIP4

Decreased expression (225):
CIBAR1, FUZ, LMF2, ZC3HAV1L, PARVA, AP4S1, SLC1A6, ITPRIP, C1orf159, CYP2U1, RABL2B, TRPT1, C6orf120, MOGS, RLIG1, ATP6AP1, TIMM21, HBP1, GPCPD1, RCE1, GPHN, HSPD1, MASTL, DGUOK, MGAT4B,
ZBTB2, IGLON5, MVP, MOCS3, GNL1, ZNF200, RNH1, ZNF502, NPR1, SACK1E, SLC26A5, BCS1L, CCDC149, EHBP1L1, GPAA1, ZNF155, CHDH, CTPS1, CHML, DPYSL3, RNF32, STEAP1, CUBN, DIMT1, NEU1,
LBH, GYPE, PRTG, KCNMB3, HINFP, RPL30, TNS1, TRAF3IP2, ZNF763, ARLN, SLC8B1, EFNB3, CAPN9, STUB1, SEC62, TZMP1, OTUD1, KCNQ3, HDGFL2, MMUT, EEF1AKMT1, FSAF1, MAP2K5-DT, DYNLT5, LRMDA,
PHAF1, DNAI4, TMEM35A, ATPSCKMT, HS1BP3, SLC1A4, ZNF443, FAM124B, PPP1R42, KCNC4, IFIT3, PXDNL, PPP2R5C, KLF16, ZNF780A, SMARCA2, POLR2M, SLC9A9, C11orf71, PCP4L1, VWA5A, CYB5D1, CSK, SLC35A1, KTI12,
TMEM38B, RIT2, RNF207, SYNE1, EFCAB7, RFX1, CDR2L, ARHGAP27, PPA1, ZNF134, ZFHX4, NANP, DACT1, MRPL48, CCDC88B, HS3ST5, TTYH1, WNT2B, TWF1, COX5B, DLL1, PXMP4, CTSH, SLC4A5, NEIL1,
MAPKAPK5, C2orf42, ITGA7, DNASE1L1, ARHGAP29, NRIP2, MUC12, RASGRP3, SLC29A3, CBX7, HTR1A, SCN1B, ELOF1, UBE3B, ANKRD35, GLIPR2, MT1E, SESN3, KIF26A, PURA, ZNF487, COL5A2, SLC8A2, ZNF641, ATP7B,
PRIMA1, ENKD1, PPP1R3D, EMX1, MGAT3, MYRIP, TAP2, ACKR4, LPAR6, TRAF6, CLMP, CDC42EP4, SLC9B2, RDH10, ARMCX1, ZFYVE19, SSR2, GAB1, RAP2A, SETD2, M6PR, LUZP2, SPIN3, GNA11, CRADD,
HTATIP2, ENGASE, COMMD9, JAKMIP3, FAM32A, H2AC4, PIP4K2A, TRIM8, PCDHA12, NIBAN1, RRAGB, EDEM2, GANC, ATF5, NR3C2, RBPJ, POP7, FTSJ3, PCF11, RNF166, PTGR1, THUMPD1, NCOA5, VPS13B, TMEM106A,
DCK, NIPSNAP2, UBL4A, STK36, SLC27A3, NEK10, SLC15A3, NR1H3, NCSTN, ZDHHC15, TLN1, EFEMP1, SELENBP1, F12, FCHO1, PPP1R17, EPHA4, NUP210L, ZNF791, WDR19, SHLD1, RFX7, CENPX, PLEKHJ1, CAPN1

Set: PSMA5
proteasome (prosome, macropain) subunit, alpha type, 5. The proteasome is a multicatalytic proteinase complex with a highly ordered ring-shaped 20S core structure. The core structure is composed of 4 rings of 28 non-identical subunits; 2 rings are composed of 7 alpha subunits and 2 rings are composed of 7 beta subunits. Proteasomes are distributed throughout eukaryotic cells at a high concentration and cleave peptides in an ATP/ubiquitin-dependent process in a non-lysosomal pathway. An essential function of a modified proteasome, the immunoproteasome, is the processing of class I MHC peptides. This gene encodes a member of the peptidase T1A family, that is a 20S core alpha subunit. Multiple alternatively spliced transcript variants encoding two distinct isoforms have been found for this gene. [provided by RefSeq, Dec 2010] (NCBI Entrez Gene Database, 5686)
